Gene list: Enoxacin-100 mg/kg in Corn Oil-Rat-Liver-1d
Species: Rattus norvegicus
Database: Enrichr library DrugMatrix
Set type: genes differentially expressed in rat or human cells and tissues after a compound
Resource: https://ntp.niehs.nih.gov/drugmatrix/

Up-regulated or higher (285):
Ptpn7 Mpc1 Ghdc Enc1 Clpx Sub1 Rrp7a Tacr1 Ibsp Snrnp27 Cdo1 G3bp2 Maob Nedd8 Apoa1 Sec23b Zfhx4 Emc10 Afg3l2 Serp1 Otc Fabp7 Mrps7 Serpina3c Nsdhl
Dusp11 Fmo1 Cyp2c22 Iars1 Nipsnap3a Mrpl28 Banf1 Fam98a Mgat3 Urod Snrpel1 Ufsp2 Rbp1 Pitpnb Cyp7a1 Yipf5 Ppp4r3a Cltc Rbm25l1 Shfl Lage3 Hrg Tnfrsf11b Tubb4b Tln2
Cmpk1 Enpp2 A2m Usp2 Capn15 Cox7b Shmt2 Cks1b Gc Lypla2 Rps6 As3mt Hnrnpm Rab11a Cdc50a Myd88 Ubqln1 Rps20 Sult1e1 Pgam1 Prdx4 Cops4 Decr1 Cyp17a1 Med1
Scp2 Alpk3 Ndufv2 Itih3 Pola2 Nit2 Aldh6a1 Ccng1 Cyp2c11 Fh Nupr1 Txn1 Usp18 Serpina10 Aadac Kynu P4hb Tsc22d3 Psat1 Ankrd13c Asxl1 Aasdhppt Fads1 Sod1 Atp5mc3
Tarbp2 Nme2 Stag1 Stradb Atp5f1a Kdelr2 Slc38a2 Skap2 Upb1 Cept1 Acaa2 Rpl6 RGD1565157 LOC302085 Pkd2 Itpa Ssr2 Tent2 Mbl1 Hmga2 Vps51 Tram1 Dusp2 Katnbl1 Kcna2
Dpyd Fndc3a Eif4e Pck1 Thada Uba2 Atp6v1a Qprt Glod5 Gpha2 Xirp1 Nlgn2 Stt3b Spp2 Rnase4 Tnfrsf9 Tcp1 Rack1 Hnrnpk Erlec1 Trnt1 Akr1c14 Tmed2 Depp1 Acadm
Ivns1abp Gstm1 Pip5k1c G6pc1 Pld2 Sec11c Cyp1a2 Uqcrc2 Leng9 Auh Vps29 Mogs Rai14 Hadh Kmt2b Mal2 Hspg2 Rps19 Gldc Mmp2 Bzw1 Bet1 Mrps5 Chchd3 Ddc
SULT1C1 Mrps30 Prodh2 Pyroxd2 Ccl6 Atp5pb Gsta2 Nnt Snx5 Glyatl2 Fem1b Gnpnat1 Slc7a12 Comt St3gal6 Zfand6 Adamts1 Rps8 Apoe Pgcka1 Sars1 Tspan12 Slk Prpsap2 Hao2
Xpo7 Golga7 Mtus1 Selenof Slc40a1 Papss1 Hp Cyp2c6 Dlat Anapc2 Acadl Immt Nr0b2 Rps17 Mtarc2 Adora3 Tat Mdh2 Rpl39 Ptgr1 Cisd1 Ndel1 P2rx2 Perp Rpsa
S100b Vmp1 Herpud1 Erlin1 Srek1ip1 Arf4 Acsl4 Echs1 Gorasp1 HSD3B Faap24 Agxt2 Asic3 Ddx24 Avpr1a Sec11a Rnf139 Vdac2 Gars1 Cdh1 Sccpdh C5h1orf210 Cmc1 Tmed7 Dapk1
Inhbe Tmed9 Ndufb11 Pacc1 Ppa1 Spon2 Tsku Scn4a Rpl23 Vdac3 Hibadh Slc10a1 Rbis Tfrc Mrps12 Bckdhb Rab38 Zfp354a Bkgd Osbpl9 Ppm1f Mrpl15 Pbld1 Serpini2 Popdc2
Ubl3 Pah Gnmt RGD1564906 Psma6 Smad5 Snrnp25 Itih4 Pabir1 Sephs2

Down-regulated or lower (315):
Alas2, C4bpb, C3, Gamt, Azgp1, Sparc, Dpp4, Smim7, Nt5e, Egfr, Acsl1, Pmvk, Pttg1ip, Lamtor1, Akr1d1, Prelid1, Swi5, Cd74, Psme1, Gne, Sdhd, Micos10, Nptxr, Manf, Rps11,
Alb, Cyp3a18, Pigl, Fgb, Ldha, Rmnd5a, Clu, Rarres2, Ndufa3, Ca3, Tmt1a, Gnb1, Baat, Psmd13, Col18a1, Fam120a, Cth, Eci3, Rdh16, Slc37a4, Stard10, Ankrd46, Proc, Psmb4, Tst,
Mpnd, Ndufs7, Pdia3, Abhd14b, Sod2, Nrep, Prdx1, Apoa5, Gcgr, Rps10, Wdr83os, Fcna, Msrb1, Cdh17, CES5, Eef1b2, Canx, Tmem223, Rps15, Fabp1, Xylb, Insig2, Eif4a1, Bach1, Aadat,
Ctdsp1, Cyp2a2, Nr1h3, LOC120101643, Crot, Snx3, Alad, Grhpr, Ephx1, Macrod1, Khk, Cldn3, Lipc, Cyp4f6, Gbe1, RT1-Da, Rexo2, RGD1561181, Tmem176a, Mst1, Kdelr1, Ninj1, Pts, Adra2b, Hspa8,
Slc25a30, Gjb1, Degs1, Cpb2, C9, Aspg, Dnajc3, Srsf5, Erp29, Isca2, Ebp, Plbd2, Cfi, Tpt1, Eif3g, Iah1, Reep6, Id3, Acox2, Tmem205, Prdx2, C1qb, Mif, Smpd1, Kmo,
Cisd3, Hpn, Anapc11, Os9, Slc66a2, Mpp1, Stac3, Cyp2e1, Dnase1l3, Rpl29, Idi1, RGD1309362, Samm50, Sumo3, Dcxr, Slco2b1, Hsd17b6, Fetub, Tars1, Ncln, Srd5a1, Ppdpf, Fth1, Lrp1, Clec4f,
Slc25a20, Snw1, Rpl10, Akr1a1, Selenop, Sert1, Slc38a3, Atp6v0b, Psmb7, Mgat4b, Tuba1b, Znrf1, Serping1, Asgr2, Akr7a3, Ak3, Anapc5, Msmo1, Psma1, Adh1c, Id2, Ctsc, Atp5f1d, Cuta, Map2k5,
Rcl1, Apoa2, Mlycd, Bsg, Slc22a18, Mpst, Prph, Tmem53, Tmbim6, Tm4sf4, Cxcl12, Amfr, Btf3, Gda, Fasn, Gckr, Cpt1a, Plg, Vtn, Pecr, Acadvl, Cd8b, Slc25a10, Napa, Serpind1,
Csrp1, Smim14, Haao, Mat1a, Taldo1, Hand1, Osgin1, Psmc4, Pebp1, Psmd3, Hcfc1r1, Myh9, Helz2, Cd302, Hacl1, Sdc2, Ftcd, Acta2, Sc5d, Slc22a7, Dhrs3, Cbs, Orm1, Aox1, Atp5mc1,
Ethe1, Slc27a2, Ssna1, Apoc1, Atp5f1c, Abcc6, Etfb, Pgrmc2, Gabarap, Nit1, Ppp1r3c, Tmem14c, Psma4, Mgst1, Sar1b, Stmp1, Cyb5a, Cyp3a23-3a1, Nubp1, Acads, Tor1a, Furin, G0s2, Creg1, UGT1A6,
Rpl12, Mtarc1, Rnf130, Cavin3, Aldh3a2, Pgrmc1, Eef2, Ybx1, Gstt3, Lamp2, Arap1, Adi1, Psmb3, Ahcy, Hal, Serpina3m, Rpl32, Lcat, Wbp1l, Copb2, Masp2, Atp5mc2, Cops9, Copz1, Pxmp4,
Abcb11, Sigmar1, Pgk1, Ang, Hspa5, Rpl10a, Tpsb2, Tmem254, Pigr, Insyn1, Gsta3, Glmp, Agt, C4bpa, Cebpa, Abi1, Serpina3n, Cox5a, Csad, Trim28, Pxmp2, Hhex, Wbp2, Cp, Psmc2,
Sdhb, Fah, Selenow, Arf5, Ndufb8, Cmbl, Agpat2, Vkorc1, Phlda3, Dpys, C5l1, Cideb, Guk1, Slc22a1, Zfp36l1
